# BRD-A25004090_erastin_HT29_24.0_h_4.8_um

Organism: Homo sapiens
Source: Harmonizome dataset LINCS L1000 CMAP Signatures of Differentially Expressed Genes for Small Molecules
Set type: small molecule perturbation
Association: gene-small molecule associations by differential expression of gene following small molecule perturbation
Measurement: gene expression by L1000 assay

Increased expression (50):
- 1060P11.3
- ADAM28 (ADAM metallopeptidase domain 28)
- ADM (adrenomedullin)
- ALDH5A1 (aldehyde dehydrogenase 5 family member A1)
- ASNS (asparagine synthetase (glutamine-hydrolyzing))
- ASS1 (argininosuccinate synthase 1)
- ATF4 (activating transcription factor 4)
- C6orf62 (chromosome 6 open reading frame 62)
- CA2 (carbonic anhydrase 2)
- CBS (cystathionine beta-synthase)
- CHAC1 (ChaC glutathione specific gamma-glutamylcyclotransferase 1)
- CLIC4 (CLIC family member 4)
- CPE (carboxypeptidase E)
- CXCL10 (C-X-C motif chemokine ligand 10)
- DCN (decorin)
- DDIT3 (DNA damage inducible transcript 3)
- DDIT4 (DNA damage inducible transcript 4)
- EIF4EBP1 (eukaryotic translation initiation factor 4E binding protein 1)
- ETS2 (ETS proto-oncogene 2, transcription factor)
- FRZB (frizzled related protein)
- GARS1 (glycyl-tRNA synthetase 1)
- GDF15 (growth differentiation factor 15)
- HERPUD1 (homocysteine inducible ER protein with ubiquitin like domain 1)
- HMOX1 (heme oxygenase 1)
- HOXB2 (homeobox B2)
- IFI27 (interferon alpha inducible protein 27)
- IGKV4-1 (immunoglobulin kappa variable 4-1)
- LOC100505650
- MARS1 (methionyl-tRNA synthetase 1)
- MT1F (metallothionein 1F)
- NPTX2 (neuronal pentraxin 2)
- NTRK2 (neurotrophic receptor tyrosine kinase 2)
- NUPR1 (nuclear protein 1, transcriptional regulator)
- PCK2 (phosphoenolpyruvate carboxykinase 2, mitochondrial)
- PCSK1 (proprotein convertase subtilisin/kexin type 1)
- PHGDH (phosphoglycerate dehydrogenase)
- PSAT1 (phosphoserine aminotransferase 1)
- RAB21 (RAB21, member RAS oncogene family)
- RGCC (regulator of cell cycle)
- RGS4 (regulator of G protein signaling 4)
- SCG5 (secretogranin V)
- SHMT2 (serine hydroxymethyltransferase 2)
- SLC7A11 (solute carrier family 7 member 11)
- SST (somatostatin)
- TGFBI (transforming growth factor beta induced)
- THY1 (Thy-1 cell surface antigen)
- TMEM176B (transmembrane protein 176B)
- TRIB3 (tribbles pseudokinase 3)
- WARS1 (tryptophanyl-tRNA synthetase 1)
- XPOT (exportin for tRNA)

Decreased expression (13):
- ACSL1 (acyl-CoA synthetase long chain family member 1)
- FHL1 (four and a half LIM domains 1)
- FUCA1 (alpha-L-fucosidase 1)
- GOLGA8A (golgin A8 family member A)
- KIF1B (kinesin family member 1B)
- LTF (lactotransferrin)
- MYLK (myosin light chain kinase)
- NFIB (nuclear factor I B)
- PDLIM5 (PDZ and LIM domain 5)
- S100A10 (S100 calcium binding protein A10)
- S100A11 (S100 calcium binding protein A11)
- TGFBR2 (transforming growth factor beta receptor 2)
- TM4SF1 (transmembrane 4 L six family member 1)
